Gene list: CPC005 MCF7 6H-ro 90-7501-10.0
Species: Homo sapiens
Database: Enrichr library LINCS L1000 Chem Pert
Set type: genes differentially expressed after treatment with a drug or compound
Resource: https://clue.io/

Up-regulated or higher (20):
- MARS1 (methionyl-tRNA synthetase 1)
- HUNK (hormonally up-regulated Neu-associated kinase)
- ERVMER34-1 (endogenous retrovirus group MER34 member 1, envelope)
- CD163 (CD163 molecule)
- ZNF10 (zinc finger protein 10)
- OXA1L (OXA1L mitochondrial inner membrane insertase)
- SPICE1 (spindle and centriole associated protein 1)
- APOC4 (apolipoprotein C4)
- FAM234B (family with sequence similarity 234 member B)
- APOD (apolipoprotein D)
- COCH (cochlin)
- PATJ (PATJ crumbs cell polarity complex component)
- NPRL3 (NPR3 like, GATOR1 complex subunit)
- NPAS1 (neuronal PAS domain protein 1)
- LOX (lysyl oxidase)
- HUS1 (HUS1 checkpoint clamp component)
- CEP76 (centrosomal protein 76)
- CPD (carboxypeptidase D)
- SHTN1 (shootin 1)
- ZNF195 (zinc finger protein 195)

Down-regulated or lower (14):
AKAP10 ANAPC5 ATG9A BCAT1 CCHCR1 CD33 CREB3L1 CSTF1 KIT LGALS8 OXCT1 PGRMC1 POLB ZNF79
